# MPHOSPH8

Organism: Homo sapiens
Source: Harmonizome dataset CM4AI KOLF21J CRISPRi Gene Perturbation Atlas
Set type: gene perturbation
Association: gene-gene perturbation associations by differential expression of gene A following perturbation of gene B
Measurement: gene expression by RNA-seq

M-phase phosphoprotein 8.  (NCBI Entrez Gene Database, 54737)

Increased expression (234):
CTRL, CCDC68, FREM3, GJB1, BMP8A, SYCP3, LILRB3, GABRA4, FAM86B2, CA6, SH2D7, CLEC19A, PEAR1, CX3CL1, GLUD2, SLC35G5, NOXO1, CDNF, HES4, SERPINE3, UPB1, RASSF10, GFI1, SLC5A11, PTGFR,
SPN, PLXNA2, MYL3, MYL5, PRR22, SERTM1, SLC22A9, FGF6, RNASE1, KISS1R, ADH6, TAS2R13, THRSP, CA4, F7, PRODH, KCNIP3, ABI3BP, HEPHL1, MUC20, PTK6, TSHR, SPMIP11, MARCHF10, G6PC1,
PNMA8B, ERVW-1, AVPR1A, PKD2L2, IGSF22, GRAP, UBE2QL1, DNAAF8, NTMT2, DIPK2B, PNMA6F, ADAMTSL4-AS2, KIF1C-AS1, IRF2-DT, CFAP97D2, CTXND1, MUCL3, CFAP107, CATSPERZ, C4orf50, LRRC73, SHC4, IRF4, PCDHB13, GABRB2,
IZUMO4, GJA3, UPK3A, STKLD1, EGFLAM, SLC6A3, TNFRSF18, FAM43B, CCR6, PTH, OR2L2, KCNT1, C1QTNF1, SCN7A, BMI1, IL5, OR2AT4, CBLN3, SACK1A, DAND5, DNAH12, S100A14, TSLP, DEFB4A, SLC6A17,
MAB21L2, GABRR2, C2CD4D, RASGRP3, OR56A4, GAGE10, ARHGAP20, CSF3R, DBX2, SLFN12L, ZMYND15, HTR2B, APOH, PCDHGB2, NPPA, FNDC8, LYL1, VWA7, PRSS37, LHX5, GNMT, QRFP, MYH7B, CITED1, SP140L,
CXorf49C, BHLHA15, NTN5, SCNN1D, EPHA5, ISL1, TEX19, TEX12, RELN, UTS2R, GALNTL5, CTXN3, ARL13A, TF, CCDC175, NLRP2, SYTL3, ABCD2, TRPM1, LOXL4, GGN, TMEM88, WNT5A, GPRC5A, DNAH1,
ASAH2, MAGEA10, ANKRD30B, WFDC13, F13A1, ZNF534, PASD1, PPP1R3C, SLC8A3, FGF12, ATP2B2, MCOLN3, RNF43, CLDND2, NPY1R, CHCHD2, MRTFA, ERVK3-1, CRYGB, KCNAB1, NPHS1, CSPG5, OSCAR, GNGT1, VWCE,
COL28A1, CBR1, LONP2, CALB2, FBLN5, CRY2, STX3, AP5Z1, DYDC2, AP2S1, MORN4, KLHL24, PFN2, INAFM2, CCDC106, ASPG, IGSF10, ZNF284, CCDC34, MINDY2, PDGFB, H2AC6, DOK6, C14orf119, NOL4L,
GPRC6A, HLCS, ATP8B4, KLHDC8A, CDS2, CENPB, FBXL15, PPFIBP2, ANTXR2, ACOT8, CNST, DYNC2H1, GJB7, TLCD4, SMDT1, COX7A2, ZNF878, CBX5, CASP6, MAP3K14, MAPRE1, WASF1, MIER1, GLOD4, CENPK,
CACNA1B, ZNF665, MPP3, ENSA, PEX5L, SLC35A3, PTPN5, TEN1, VGLL4

Decreased expression (125):
- SNCG (synuclein gamma)
- RNF32 (ring finger protein 32)
- ELF3 (E74 like ETS transcription factor 3)
- LMTK1 (lemur tail kinase 1)
- RHOU (ras homolog family member U)
- SHISAL1 (shisa like 1)
- TFAP2E (transcription factor AP-2 epsilon)
- DHRS13 (dehydrogenase/reductase 13)
- TNFAIP2 (TNF alpha induced protein 2)
- TFPI2 (tissue factor pathway inhibitor 2)
- SUV39H1 (SUV39H1 histone lysine methyltransferase)
- SLC23A1 (solute carrier family 23 member 1)
- ANKRD44 (ankyrin repeat domain 44)
- STAG3 (STAG3 cohesin complex component)
- GADL1 (GAD like acidic amino acid decarboxylase 1)
- GMNC (geminin coiled-coil domain containing)
- MMP26 (matrix metallopeptidase 26)
- RTP1 (receptor transporter protein 1)
- FGF4 (fibroblast growth factor 4)
- BTBD17 (BTB domain containing 17)
- RHOJ (ras homolog family member J)
- ZNF799 (zinc finger protein 799)
- TRIM17 (tripartite motif containing 17)
- EGFL8 (EGF like domain multiple 8)
- ADGRE5 (adhesion G protein-coupled receptor E5)
- BNC1 (basonuclin zinc finger protein 1)
- BATF3 (basic leucine zipper ATF-like transcription factor 3)
- BCO2 (beta-carotene oxygenase 2)
- VSIG1 (V-set and immunoglobulin domain containing 1)
- GTSF1 (gametocyte specific factor 1)
- INSYN1 (inhibitory synaptic factor 1)
- CCR9 (C-C motif chemokine receptor 9)
- PIWIL4 (piwi like RNA-mediated gene silencing 4)
- RPS21-DT (RPS21 divergent transcript)
- S1PR5 (sphingosine-1-phosphate receptor 5)
- POLR2J2 (RNA polymerase II subunit J2)
- GDA (guanine deaminase)
- PCDHB14 (protocadherin beta 14)
- INHBA (inhibin subunit beta A)
- RP1L1 (RP1 like 1)
- SLC26A3 (solute carrier family 26 member 3)
- MISP3 (MISP family member 3)
- SEC14L4 (SEC14 like lipid binding 4)
- ABCG2 (ATP binding cassette subfamily G member 2 (JR blood group))
- CNR1 (cannabinoid receptor 1)
- GABRQ (gamma-aminobutyric acid type A receptor subunit theta)
- SCT (secretin)
- CASS4 (Cas scaffold protein family member 4)
- NACAD (NAC alpha domain containing)
- OAZ3 (ornithine decarboxylase antizyme 3)
- GIPR (gastric inhibitory polypeptide receptor)
- ROM1 (retinal outer segment membrane protein 1)
- SLC22A31 (solute carrier family 22 member 31)
- ACE (angiotensin I converting enzyme)
- LYG2 (lysozyme g2)
- ZNF510 (zinc finger protein 510)
- VAMP5 (vesicle associated membrane protein 5)
- VGLL3 (vestigial like family member 3)
- VASN (vasorin)
- RAB5C (RAB5C, member RAS oncogene family)
- RIOK1 (RIO kinase 1)
- DNAJC30 (DnaJ heat shock protein family (Hsp40) member C30)
- TIMM13 (translocase of inner mitochondrial membrane 13)
- ZC3HAV1L (ZC3HAV1 like)
- C9orf85 (chromosome 9 open reading frame 85)
- PTBP3 (polypyrimidine tract binding protein 3)
- RBP7 (retinol binding protein 7)
- AFAP1L2 (actin filament associated protein 1 like 2)
- C2orf76 (chromosome 2 open reading frame 76)
- MBD6 (methyl-CpG binding domain protein 6)
- WDR90 (WD repeat domain 90)
- CACNG6 (calcium voltage-gated channel auxiliary subunit gamma 6)
- PEX14 (peroxisomal biogenesis factor 14)
- COL5A1 (collagen type V alpha 1 chain)
- UBR3 (ubiquitin protein ligase E3 component n-recognin 3)
- TMCC1 (transmembrane and coiled-coil domain family 1)
- TAS2R4 (taste 2 receptor member 4)
- DIO2 (iodothyronine deiodinase 2)
- COL4A4 (collagen type IV alpha 4 chain)
- DPEP3 (dipeptidase 3)
- MZT2B (mitotic spindle organizing protein 2B)
- MEX3C (mex-3 RNA binding family member C)
- TXN (thioredoxin)
- OSCP1 (organic solute carrier partner 1)
- AKAP3 (A-kinase anchoring protein 3)
- CDAN1 (codanin 1)
- DIPK1A (divergent protein kinase domain 1A)
- SLC7A6 (solute carrier family 7 member 6)
- CWC15 (CWC15 spliceosome associated protein)
- NIPAL2 (NIPA like domain containing 2)
- H2BC8 (H2B clustered histone 8)
- PLLP (plasmolipin)
- OTOG (otogelin)
- ERBIN (erbb2 interacting protein)
- TOMM5 (translocase of outer mitochondrial membrane 5)
- PLCB2 (phospholipase C beta 2)
- CDK3 (cyclin dependent kinase 3)
- SLC22A2 (solute carrier family 22 member 2)
- C16orf89 (chromosome 16 open reading frame 89)
- BCORL1 (BCL6 corepressor like 1)
- PZP (PZP alpha-2-macroglobulin like)
- SYPL2 (synaptophysin like 2)
- MCM9 (minichromosome maintenance 9 homologous recombination repair factor)
- SLC9A8 (solute carrier family 9 member A8)
- SMARCD2 (SWI/SNF related BAF chromatin remodeling complex subunit D2)
- PRRT2 (proline rich transmembrane protein 2)
- CNRIP1 (cannabinoid receptor interacting protein 1)
- RETSAT (retinol saturase)
- RDH12 (retinol dehydrogenase 12)
- CLCC1 (chloride channel CLIC like 1)
- B3GALT6 (beta-1,3-galactosyltransferase 6)
- FTH1 (ferritin heavy chain 1)
- PLIN5 (perilipin 5)
- BMAL1 (basic helix-loop-helix ARNT like 1)
- CLSTN2 (calsyntenin 2)
- STX17 (syntaxin 17)
- TMED8 (transmembrane p24 trafficking protein family member 8)
- ZNF680 (zinc finger protein 680)
- RBL1 (RB transcriptional corepressor like 1)
- RBM4 (RNA binding motif protein 4)
- RTEL1 (regulator of telomere elongation helicase 1)
- RBIS (ribosomal biogenesis factor)
- TTC39C (tetratricopeptide repeat domain 39C)
- TULP1 (TUB like protein 1)
- DHX40 (DEAH-box helicase 40)
